Gene list: LJP006 MCF7 24H-A443654-3.33
Species: Homo sapiens
Database: Enrichr library LINCS L1000 Chem Pert
Set type: genes differentially expressed after treatment with a drug or compound
Resource: https://clue.io/

Up-regulated or higher (92):
- ADD3 (adducin 3)
- AKAP12 (A-kinase anchoring protein 12)
- AMFR (autocrine motility factor receptor)
- ANXA1 (annexin A1)
- AQP1 (aquaporin 1 (Colton blood group))
- ASPH (aspartate beta-hydroxylase)
- AXL (AXL receptor tyrosine kinase)
- BCHE (butyrylcholinesterase)
- CALD1 (caldesmon 1)
- CCN1 (cellular communication network factor 1)
- CCN2 (cellular communication network factor 2)
- CCND2 (cyclin D2)
- CFI (complement factor I)
- CLEC2B (C-type lectin domain family 2 member B)
- COL4A5 (collagen type IV alpha 5 chain)
- COLEC12 (collectin subfamily member 12)
- CSRP2 (cysteine and glycine rich protein 2)
- CSTA (cystatin A)
- CTTN (cortactin)
- DKK3 (dickkopf Wnt signaling pathway inhibitor 3)
- ECHDC2 (enoyl-CoA hydratase domain containing 2)
- ECM1 (extracellular matrix protein 1)
- EGFR (epidermal growth factor receptor)
- EGR1 (early growth response 1)
- EIF5A (eukaryotic translation initiation factor 5A)
- EPHX1 (epoxide hydrolase 1)
- ERBB4 (erb-b2 receptor tyrosine kinase 4)
- EXPH5 (exophilin 5)
- F2R (coagulation factor II thrombin receptor)
- F3 (coagulation factor III, tissue factor)
- FAM107A (family with sequence similarity 107 member A)
- FBN2 (fibrillin 2)
- FHL1 (four and a half LIM domains 1)
- FOS (Fos proto-oncogene, AP-1 transcription factor subunit)
- FOSB (FosB proto-oncogene, AP-1 transcription factor subunit)
- FRY (FRY microtubule binding protein)
- GBP1 (guanylate binding protein 1)
- GCLC (glutamate-cysteine ligase catalytic subunit)
- GNAI1 (G protein subunit alpha i1)
- GPM6A (glycoprotein M6A)
- GPNMB (glycoprotein nmb)
- GPX1 (glutathione peroxidase 1)
- GSTA4 (glutathione S-transferase alpha 4)
- HLA-B (major histocompatibility complex, class I, B)
- HLA-C (major histocompatibility complex, class I, C)
- HLA-E (major histocompatibility complex, class I, E)
- HPGD (15-hydroxyprostaglandin dehydrogenase)
- ID4 (inhibitor of DNA binding 4)
- IFI16 (interferon gamma inducible protein 16)
- IFITM1 (interferon induced transmembrane protein 1)
- IFITM3 (interferon induced transmembrane protein 3)
- IGFBP7 (insulin like growth factor binding protein 7)
- KCNMA1 (potassium calcium-activated channel subfamily M alpha 1)
- LDHB (lactate dehydrogenase B)
- MAOA (monoamine oxidase A)
- MET (MET proto-oncogene, receptor tyrosine kinase)
- MGLL (monoglyceride lipase)
- MN1 (MN1 proto-oncogene, transcriptional regulator)
- MSN (moesin)
- MT1E (metallothionein 1E)
- MT1F (metallothionein 1F)
- MXRA7 (matrix remodeling associated 7)
- NDRG2 (NDRG family member 2)
- NMU (neuromedin U)
- NPDC1 (neural proliferation, differentiation and control 1)
- NQO1 (NAD(P)H quinone dehydrogenase 1)
- NR4A1 (nuclear receptor subfamily 4 group A member 1)
- NUPR1 (nuclear protein 1, transcriptional regulator)
- PDE8B (phosphodiesterase 8B)
- PDLIM5 (PDZ and LIM domain 5)
- PLS3 (plastin 3)
- PRAME (PRAME nuclear receptor transcriptional regulator)
- PRKACB (protein kinase cAMP-activated catalytic subunit beta)
- PSMB8 (proteasome 20S subunit beta 8)
- PSMB9 (proteasome 20S subunit beta 9)
- PTGS1 (prostaglandin-endoperoxide synthase 1)
- PTN (pleiotrophin)
- RGS5 (regulator of G protein signaling 5)
- SERPINB2 (serpin family B member 2)
- SFRP1 (secreted frizzled related protein 1)
- SPARC (secreted protein acidic and cysteine rich)
- SPRY1 (sprouty RTK signaling antagonist 1)
- TBC1D9B (TBC1 domain family member 9B)
- TFPI (tissue factor pathway inhibitor)
- TGFB1I1 (transforming growth factor beta 1 induced transcript 1)
- THBS4 (thrombospondin 4)
- TIMP3 (TIMP metallopeptidase inhibitor 3)
- TSPAN4 (tetraspanin 4)
- VNN1 (vanin 1)
- WLS (Wnt ligand secretion mediator)
- ZDHHC11 (zDHHC palmitoyltransferase 11)
- ZNF91 (zinc finger protein 91)

Down-regulated or lower (43):
- ADGRG2 (adhesion G protein-coupled receptor G2)
- TFRC (transferrin receptor)
- KLK6 (kallikrein related peptidase 6)
- LTF (lactotransferrin)
- HSPH1 (heat shock protein family H (Hsp110) member 1)
- DNAJB1 (DnaJ heat shock protein family (Hsp40) member B1)
- IVNS1ABP (influenza virus NS1A binding protein)
- CSTF1 (cleavage stimulation factor subunit 1)
- HSPA8 (heat shock protein family A (Hsp70) member 8)
- ABCF3 (ATP binding cassette subfamily F member 3)
- TMX4 (thioredoxin related transmembrane protein 4)
- AURKA (aurora kinase A)
- KLHL21 (kelch like family member 21)
- CYP1B1 (cytochrome P450 family 1 subfamily B member 1)
- NEFH (neurofilament heavy chain)
- TFAP2C (transcription factor AP-2 gamma)
- PBX3 (PBX homeobox 3)
- USP7 (ubiquitin specific peptidase 7)
- UBE2C (ubiquitin conjugating enzyme E2 C)
- MREG (melanoregulin)
- EZH2 (enhancer of zeste 2 polycomb repressive complex 2 subunit)
- FABP7 (fatty acid binding protein 7)
- RAE1 (ribonucleic acid export 1)
- GRWD1 (glutamate rich WD repeat containing 1)
- ATP1B1 (ATPase Na+/K+ transporting subunit beta 1)
- PCNA (proliferating cell nuclear antigen)
- PCM1 (pericentriolar material 1)
- ADO (2-aminoethanethiol dioxygenase)
- ZFP36L2 (ZFP36 like 2 zinc finger CCCH-type)
- GSPT2 (G1 to S phase transition 2)
- IMPA2 (inositol monophosphatase 2)
- XBP1 (X-box binding protein 1)
- CSE1L (chromosome segregation 1 like)
- NRIP1 (nuclear receptor interacting protein 1)
- CCNB2 (cyclin B2)
- KRT23 (keratin 23)
- CCNA2 (cyclin A2)
- BASP1 (brain abundant membrane attached signal protein 1)
- PNP (purine nucleoside phosphorylase)
- NET1 (neuroepithelial cell transforming 1)
- HSPA1A (heat shock protein family A (Hsp70) member 1A)
- POLE2 (DNA polymerase epsilon 2, accessory subunit)
- NPY1R (neuropeptide Y receptor Y1)
